Organism: Homo sapiens
Source: Harmonizome dataset Tahoe Therapeutics Tahoe 100M Perturbation Atlas
Set type: drug perturbation
Association: gene-drug perturbation associations by differential expression of gene following drug perturbation
Measurement: gene expression by RNA-seq

Increased expression (100):
COL5A2, EEF2, TSC22D2, NTM, NONO, EEF1A1, UACA, SUPT5H, RPL3, MYH9, MYO10, HNRNPA1, SRRM2, ZFAND3, NCOR2, KDM3A, UBR5, PHIP, CALR, DLX2, MAP3K2, CPNE1, RHEB, GSE1, TBC1D12,
PDGFC, ELF2, KCTD16, USP22, GPC4, PGK1, YAP1, TMSB4X, NDUFV2, PPP3CA, AKAP13, MAP1LC3B, ADAM17, YBX1, LUC7L2, ITGAV, DOCK5, FOXG1, STAT3, SIPA1L1, PLS3, NUMA1, HNRNPD, TNRC18, MAP7D1,
H1-2, FUS, SUN1, HIVEP2, VEGFA, SF3B1, EWSR1, GSK3B, ARGLU1, ACIN1, PUM1, PLEC, RPLP0, CEP250, FEM1C, HSP90AB1, PRPF8, RB1CC1, KDM1A, PARD3, DSCAM, PAIP1, CSDE1, DHX15, HNRNPR,
MTHFD2, HDAC9, NFE2L1, NCKAP1, HYOU1, LEMD3, VAPA, PUM2, GJA1, PPP4R1, NALF1, TCP1, SNRNP200, BAZ2A, CAPZA2, AMBRA1, RLIM, IARS2, MPRIP, UBA1, COPG1, SON, TIMELESS, SREBF2, AARS1

Decreased expression (100):
HSPA5, ERBB4, IMMP2L, VIM, ADGRL2, ARL6IP1, GPC3, TOP2A, PEG10, HSP90AA1, MAP4, PGAP1, SYT1, HCN1, NOP58, HS3ST5, GNAS, FBXO11, ADGRL3, THBS1, MDK, SLIT2, MKI67, NUCKS1, PRKDC,
EMP1, BRAF, GALNTL6, JMJD1C, HMGB1, BACH2, TRIO, SRP54, SEC31A, LHFPL6, SEMA3E, ZFPM2, CDH10, NRG1, ATRX, SNX6, NEBL, GULP1, TENM2, BPTF, FNDC3A, TAS2R14, CPA6, CENPF, CENPE,
HSPD1, G2E3, YWHAB, NIPBL, CADM2, NPAS3, SMARCC1, SMURF2, PABPC1, BMPR2, RALGAPA1, LRRC4C, RPS16, VMP1, NCOR1, PTGES3, GAPDH, MRPS30, PSPC1, PLEKHA5, MAML2, NCAM2, PDE3A, PCDH7, HP1BP3,
FNDC3B, NUSAP1, MATR3, LRPPRC, TPX2, SGO2, KMT2E, ADGRV1, MPG, BIRC6, PARD3B, AHNAK, EPRS1, FAM177A1, ERC1, USP14, DIPK1A, ANK2, TBC1D32, HERC4, PPP1CC, TCF12, DNAJA1, PPP1R12A, CSE1L

Gene set: Drospirenone_NCI-H661
Drospirenone perturbation in NCI-H661 cell line (Tahoe Therapeutics)
